ZNF548
Homo sapiens, CM4AI KOLF21J CRISPRi Gene Perturbation Atlas, Harmonizome

Up-regulated genes (245):
ABCC3, ABHD16A, ACTR3C, ACVR1C, ADAM29, ADH6, AGA, AGAP2, AGRN, AKAP11, ALPK2, AMD1, APEX2, ASB4, ASB9, ATP6V0D2, ATP6V1H, B3GNT8, B4GALNT2, BHLHA15, BRICD5, C15orf62, C1orf105, C22orf31, C22orf39,
C5orf52, C6orf163, C7, C9orf40, CA5A, CACNA2D4, CALHM5, CAMK2A, CAPN11, CARNS1, CBLIF, CBX8, CCDC152, CCL15, CCL5, CCNI2, CD22, CD274, CD300LF, CD34, CDH17, CDHR4, CDKN2A, CDKN2B, CEP295NL,
CES3, CFC1, CFI, CHML, CHRM1, CHRNA1, CHST10, CIMAP1B, CLDN34, CLEC18C, CLEC3A, CLEC4D, CMTM5, CNPY4, COL4A5, COPZ2, CPLANE2, CPSF7, CT55, CTAGE9, CTSF, CXCL13, CYP2J2, DAND5, DAPP1,
DCLK3, DGAT2, DIRAS2, DIS3, DMRT1, DNAJC22, DNAJC28, DQX1, DRD2, DSG3, EPO, ETNPPL, FAM107A, FAM114A2, FANCD2, FBXO45, FN3KRP, GABRA1, GALNT5, GALR3, GATA6, GCNT3, GDNF, GET1, GGACT,
GJA4, GML, GNG13, GNGT2, GOLGA8R, GORASP2, GPD1, GPR33, GPR52, GRAP, GSTT2, HAO2, HES4, HTR3C, HUS1B, IL21R, IL6, INTS6L, ISL1, ITPRID1, KCNA2, KCNJ13, KISS1, KLHL10, KLLN,
LCN10, LGALS4, LHX6, LOC124902436, LRRIQ4, LTB, LTN1, MAGED4B, MAMLD1, MAMSTR, MFF, MMP12, MMP3, MORC1, MS4A4E, MSMP, MUC22, MUSK, MYBPHL, MYCN, NDP, NEURL1, NOTCH4, NR1H4, NSG1,
NTN5, NXPE2, ODC1, OPRL1, OR2AJ1, OR8A1, OSGIN2, OVCH2, PADI1, PALM, PCDHB11, PCDHGB1, PCK1, PDZD9, PDZK1, PEAK3, PGM5, PGR, PKD1L2, PLA2G10, PLA2G7, PLAGL2, PLB1, PRG2, PRM1,
PXT1, QNG1, RBM20, RBM24, RERE, RGPD4, RGS10, RHOJ, SAXO3, SCIMP, SCN2A, SERPIND1, SERPINE2, SFRP5, SH2D7, SIGLEC11, SLC17A6, SLC22A6, SLC25A45, SLC26A9, SLC36A2, SLC38A8, SLC44A4, SLC6A13, SLC7A9,
SMIM22, SMIM40, SMIM41, SNRK, SNW1, SOCS1, SOSTDC1, SPEF1, SPINK13, SPMIP1, SPRR2A, SRPK1, SSTR1, ST6GALNAC2, STON2, STT3B, SYDE2, TAS2R50, TBX4, TCF21, TET1, TEX101, TEX48, TF, TFEC,
TG, TLR3, TM4SF1, TMEM120A, TMEM229A, TRAPPC6A, TRIM31, TRMT6, UGT2B17, UMAD1, VAMP5, VPREB3, VWA5B1, WNT7A, ZC3H11C, ZCCHC14, ZCCHC4, ZNF541, ZNF827, ZNF91
